BRD-A09056319_Alfuzosin hydrochloride_MCF7_6.0_h_10.0_um
Homo sapiens, Harmonizome dataset LINCS L1000 CMAP Signatures of Differentially Expressed Genes for Small Molecules

Set type: small molecule perturbation
Association: gene-small molecule associations by differential expression of gene following small molecule perturbation
Measurement: gene expression by L1000 assay

Increased expression (16):
HLA-DOB PLCB3 AGR2 COL9A2 WNT5A LDOC1 1060P11.3 PAWR TFF3 IRAG2 TFF1 CA12 TGFBI SLC7A8 HOXB6 AUTS2

Decreased expression (50):
SPARC ANXA7 BEX4 NRIP1 CSTA ATF1 TM4SF1 ERG TACSTD2 EMP1 ZNF185 AZIN1 POLR2K GULP1 SMC1A MYBPC1 MXRA5 MAFF ARHGDIB CPB1 SGK1 G3BP1 NPY1R PTGER4 CXCL12
DAB2 LXN LYPLA1 COX7A1 NFIB ANXA1 NAMPT MGP LIMCH1 KCTD12 DNAJB1 SGCE LUM PAK1IP1 CNN3 LAMB1 IGFBP7 HPRT1 ACSL3 C1orf115 EFEMP1 KRT19 FHL1 C3 TNS3
